Set: CPC006 SW948 6H-tgx-115-160.0
Species: Homo sapiens
Database: Enrichr library LINCS L1000 Chem Pert
Set type: genes differentially expressed after treatment with a drug or compound
Resource: https://clue.io/

Up-regulated or higher (88):
BIRC3, P4HA2, AHCYL2, OPTN, KLK13, ZNF783, TOX4, FBXO9, PWP1, KNG1, ASAP2, MAP2K2, CCND2, LETM1, CCR1, ATP6V0A1, TM9SF1, ODR4, ARHGAP19, SEC63, TAF1A, DTX2, CMAS, CFAP68, PPIA,
ITSN2, COCH, EXT1, SNX7, HHLA1, KDM4A, PATJ, ENTREP3, NCR3, KCNA2, KIF15, TAOK2, ZNHIT2, IL17RC, FBXO11, BCL7C, IGHM, BAG3, RRAGA, DEFB1, LMO4, TXLNA, PTPN1, GPER1, DECR2,
ZNHIT6, CDHR1, PNP, BNIP3, PRPF18, GM2A, ADAM20, MEIS3P1, IL27RA, URI1, SLC19A4P, FAM149B1, MYO10, HTR5A, PPFIBP2, GNAT1, KIF22, NPRL3, EI24, KBTBD11, COL4A3, CDC23, NPAS2, GYS1, SMC1A,
WASHC4, ADH5, CBLL1, ADCY9, NBR1, LGI1, KCNK5, CEP85, HAUS5, AP1M2, MTMR7, RAB14, POU3F2

Down-regulated or lower (71):
- ACO2 (aconitase 2)
- ADAM17 (ADAM metallopeptidase domain 17)
- ADM (adrenomedullin)
- AGGF1 (angiogenic factor with G-patch and FHA domains 1)
- AMZ2 (archaelysin family metallopeptidase 2)
- AP3S2 (adaptor related protein complex 3 subunit sigma 2)
- AQP1 (aquaporin 1 (Colton blood group))
- ARHGEF12 (Rho guanine nucleotide exchange factor 12)
- ARSD (arylsulfatase D)
- ATP2B2 (ATPase plasma membrane Ca2+ transporting 2)
- BEND5 (BEN domain containing 5)
- BEX4 (brain expressed X-linked 4)
- BMP1 (bone morphogenetic protein 1)
- BNC2 (basonuclin zinc finger protein 2)
- BZW1 (basic leucine zipper and W2 domains 1)
- C14orf93 (chromosome 14 open reading frame 93)
- C2orf72 (chromosome 2 open reading frame 72)
- CACTIN (cactin, spliceosome C complex subunit)
- CANT1 (calcium activated nucleotidase 1)
- CASKIN2 (CASK interacting protein 2)
- CCL18 (C-C motif chemokine ligand 18)
- CCL5 (C-C motif chemokine ligand 5)
- CCND3 (cyclin D3)
- CCPG1 (cell cycle progression 1)
- CD8B (CD8 subunit beta)
- CETP (cholesteryl ester transfer protein)
- CHD8 (chromodomain helicase DNA binding protein 8)
- CHI3L1 (chitinase 3 like 1)
- CHST3 (carbohydrate sulfotransferase 3)
- CIB2 (calcium and integrin binding family member 2)
- CLN3 (CLN3 lysosomal/endosomal transmembrane protein, battenin)
- CLNS1A (chloride nucleotide-sensitive channel 1A)
- CLSTN1 (calsyntenin 1)
- COBLL1 (cordon-bleu WH2 repeat protein like 1)
- CRHR2 (corticotropin releasing hormone receptor 2)
- CSPG5 (chondroitin sulfate proteoglycan 5)
- DFFB (DNA fragmentation factor subunit beta)
- DHDDS (dehydrodolichyl diphosphate synthase subunit)
- DNAH3 (dynein axonemal heavy chain 3)
- DRAP1 (DR1 associated protein 1)
- DSG2 (desmoglein 2)
- E2F4 (E2F transcription factor 4)
- EED (embryonic ectoderm development)
- EHMT1 (euchromatic histone lysine methyltransferase 1)
- EMC7 (ER membrane protein complex subunit 7)
- EML3 (EMAP like 3)
- EPHX2 (epoxide hydrolase 2)
- ERBB3 (erb-b2 receptor tyrosine kinase 3)
- FIRRM (FIGNL1 interacting regulator of recombination and mitosis)
- GPATCH8 (G-patch domain containing 8)
- GTSE1 (G2 and S-phase expressed 1)
- HFE (homeostatic iron regulator)
- HHEX (hematopoietically expressed homeobox)
- HOXA2 (homeobox A2)
- HPRT1 (hypoxanthine phosphoribosyltransferase 1)
- IQGAP1 (IQ motif containing GTPase activating protein 1)
- KIR3DL1 (killer cell immunoglobulin like receptor, three Ig domains and long cytoplasmic tail 1)
- NOP14-AS1 (NOP14 antisense RNA 1)
- PHKB (phosphorylase kinase regulatory subunit beta)
- PKLR (pyruvate kinase L/R)
- PLXNA1 (plexin A1)
- POLG2 (DNA polymerase gamma 2, accessory subunit)
- POP4 (POP4 ribonuclease P/MRP subunit)
- RFPL2 (ret finger protein like 2)
- RPL18 (ribosomal protein L18)
- RPP38 (ribonuclease P/MRP subunit p38)
- SIKE1 (suppressor of IKBKE 1)
- SLC35F6 (solute carrier family 35 member F6)
- SLC3A2 (solute carrier family 3 member 2)
- SOX11 (SRY-box transcription factor 11)
- ZNF862 (zinc finger protein 862)
